Gene list: CPC006 THP1 6H-pac 1-10.0
Species: Homo sapiens
Database: Enrichr library LINCS L1000 Chem Pert
Set type: genes differentially expressed after treatment with a drug or compound
Resource: https://clue.io/

Up-regulated or higher (67):
AASS ABCA5 ADCY2 ADH5 AKR1B1 ALG8 ALMS1 ANO10 ANXA11 AP1S1 APMAP APOE ARHGAP19 ATP5F1D ATXN1 BCLAF1 BIRC2 BTD C6orf62 CAPN10 CD3E CDC14B CDH3 CEP76 CHD8
CILP COL10A1 COX7C CRY2 ENPP1 EPS8L2 ERLIN1 FUT1 GHR GPAA1 GPATCH8 GRN GTF2H3 HACL2 HCFC2 HEMK1 HLA-DRA HMGA2 IGF1R ITGA7 ITM2B JPT2 LDAH NEU2 NKAPD1
NOSIP NR0B1 NR0B2 PATJ PHKA1 PLCE1 PPP2R3B PRPF18 SGF29 TANK TCP11L1 TLCD3A TMEM230 USP15 ZNF492 ZWILCH ZWINT

Down-regulated or lower (46):
- AGFG2 (ArfGAP with FG repeats 2)
- AJAP1 (adherens junctions associated protein 1)
- AMOT (angiomotin)
- ARHGAP25 (Rho GTPase activating protein 25)
- ARHGEF2 (Rho/Rac guanine nucleotide exchange factor 2)
- ASB1 (ankyrin repeat and SOCS box containing 1)
- ASF1A (anti-silencing function 1A histone chaperone)
- ATP2B2 (ATPase plasma membrane Ca2+ transporting 2)
- ATP5MJ (ATP synthase membrane subunit j)
- BLNK (B cell linker)
- BLOC1S1 (biogenesis of lysosomal organelles complex 1 subunit 1)
- BNIP3 (BCL2 interacting protein 3)
- BTN3A1 (butyrophilin subfamily 3 member A1)
- CA6 (carbonic anhydrase 6)
- CABIN1 (calcineurin binding protein 1)
- CDKL5 (cyclin dependent kinase like 5)
- CEP85 (centrosomal protein 85)
- CHIC2 (cysteine rich hydrophobic domain 2)
- CNNM3 (cyclin and CBS domain divalent metal cation transport mediator 3)
- DAXX (death domain associated protein)
- DOHH (deoxyhypusine hydroxylase)
- EDNRB (endothelin receptor type B)
- EGFR (epidermal growth factor receptor)
- ESRRA (estrogen related receptor alpha)
- FPR3 (formyl peptide receptor 3)
- GATA3 (GATA binding protein 3)
- GNG5 (G protein subunit gamma 5)
- GOSR1 (golgi SNAP receptor complex member 1)
- GPATCH3 (G-patch domain containing 3)
- H2AC8 (H2A clustered histone 8)
- HESX1 (HESX homeobox 1)
- HROB (homologous recombination factor with OB-fold)
- ITGA5 (integrin subunit alpha 5)
- ITPK1 (inositol-tetrakisphosphate 1-kinase)
- LMO4 (LIM domain only 4)
- LPGAT1 (lysophosphatidylglycerol acyltransferase 1)
- NMT1 (N-myristoyltransferase 1)
- NPM1 (nucleophosmin 1)
- OXCT1 (3-oxoacid CoA-transferase 1)
- PRUNE1 (prune exopolyphosphatase 1)
- RMC1 (regulator of MON1-CCZ1)
- RPN1 (ribophorin I)
- SPINK2 (serine peptidase inhibitor Kazal type 2)
- TBC1D31 (TBC1 domain family member 31)
- TFDP1 (transcription factor Dp-1)
- ZBTB3 (zinc finger and BTB domain containing 3)
